# BB-57-NT83_10uM

Organism: Homo sapiens
Source: Harmonizome dataset NIBR DRUG-seq U2OS MoA Box Gene Expression Profiles
Set type: drug perturbation
Association: gene-drug perturbation associations by differential expression of gene following drug perturbation
Measurement: gene expression by RNA-seq

Dose=10uM, 1-Naphthalenol, 5,6,7,8-tetrahydro-6-[propyl[2-(2-thienyl)ethyl]amino]-, DRD2 agonist targeting DRD2 (Novartis, 57537)

Increased expression (32):
KISS1 ATP6V0B MT2A TGM2 ID3 TIMP1 NNMT SAA2 RPL31 HMGA1 MFAP5 SCG5 RPS29 OAS1 INSL4 VGF RPL18A HRNR FAU PLAUR SSR4 TM4SF1 MYL2 ITGB5 MMP9
CD59 CTSB NR4A3 RPS21 LSM7 A2M CD63

Decreased expression (25):
- TMSB4X (thymosin beta 4 X-linked)
- TPM1 (tropomyosin 1)
- S100A10 (S100 calcium binding protein A10)
- CALB2 (calbindin 2)
- KRT75 (keratin 75)
- COL1A1 (collagen type I alpha 1 chain)
- REXO2 (RNA exonuclease 2)
- MARCKSL1 (MARCKS like 1)
- HSPB1 (heat shock protein family B (small) member 1)
- CLDN4 (claudin 4)
- TMEM200C (transmembrane protein 200C)
- NPPB (natriuretic peptide B)
- CRABP2 (cellular retinoic acid binding protein 2)
- SPARC (secreted protein acidic and cysteine rich)
- MFN1 (mitofusin 1)
- PDLIM1 (PDZ and LIM domain 1)
- TTL (tubulin tyrosine ligase)
- MAB21L4 (mab-21 like 4)
- HNRNPA2B1 (heterogeneous nuclear ribonucleoprotein A2/B1)
- MYL6 (myosin light chain 6)
- KRT80 (keratin 80)
- CPA4 (carboxypeptidase A4)
- FSCN1 (fascin actin-bundling protein 1)
- NCAPG (non-SMC condensin I complex subunit G)
- DNAJC5 (DnaJ heat shock protein family (Hsp40) member C5)

Link: https://pubchem.ncbi.nlm.nih.gov/compound/57537
